Organism: Rattus norvegicus
Source: Enrichr library TG GATES 2020
Set type: genes differentially expressed in rat or human cells and tissues after a compound
Resource: https://toxico.nibiohn.go.jp/english/

Genes (133):
Acer2 Acox2 Alas1 ALDR5 Aqp8 Por Arhgef3 Asap2 Aspa Atp1b1 B4galnt1 Baiap2l1 Bcl2l11 Bcl6 Bmal1 Cadm1 Ccdc69 Ccn2 Ccr3 Cdc42ep4 Cdkn1a Cep295 Cfap20 Chlsn Cidec
Clec10a Col8a1 Cpt1a Crem Ctdspl Cyp7a1 Dcaf13 Dipk1c Dipk2a Edc3 Edem1 Enc1 Epb41 Exph5 Fam180a Fdps Fkbp5 Foxo1 Gadd45a Gpcpd1 Gpr146 Gskip Gsn Hamp Herpud1
Hmgcs1 Homer1 Hsd17b7 Hycc2 Id2 Ier3 Il6r Il6st Kank1 Kcnh1 Klf12 LOC102546432 LOC102553917 LOC102555400 Lpin1 Ly6al Lysmd2 Mab21l3 Mfsd2a Mid1ip1 Mt2 Mvd N4bp2l1 Nampt Nedd9
Nfe2l2 Npas2 Nudt4 Osgin1 Pabpc1l2a Pabpn1 Pak3 Palmd Parp14 Pcsk9 Phlda3 Pim3 Pkdcc Pla2g12a Polg2 Polr3k Ppargc1a Ppargc1b Pptc7 Proser2 Prss22 Ptprd Pxmp4 Rapgef4 Rbm47
Retreg1 Rimbp2 Rint1 Rnf125 Rnf170 Rsrp1 Rtp3 Sall1 Sdc4 Sh3bp5 Slc13a3 Slc13a4 Slc19a2 Slc22a23 Slc25a15 Slc25a32 Spring1 St8sia1 Tbc1d2 Tent4a Thoc5 TMEM170 Trib3 Trpm8 Tsc22d3
Tsku Usp18 Usp2 Vgll4 Wasl Zfp207 Zfp324 Zfp354a

Gene set: 6hr iproniazid
